CPC006 PC3 6H-1541b-11.1
Homo sapiens, Enrichr library LINCS L1000 Chem Pert

Set type: genes differentially expressed after treatment with a drug or compound
Resource: https://clue.io/

Up-regulated or higher (31):
- GMFB (glia maturation factor beta)
- NPAT (nuclear protein, coactivator of histone transcription)
- LETM1 (leucine zipper and EF-hand containing transmembrane protein 1)
- NPM3 (nucleophosmin/nucleoplasmin 3)
- TADA3 (transcriptional adaptor 3)
- ATP6V0E1 (ATPase H+ transporting V0 subunit e1)
- PRPF40A (pre-mRNA processing factor 40A)
- NPM1 (nucleophosmin 1)
- KCNF1 (potassium voltage-gated channel modifier subfamily F member 1)
- NFKBIB (NFKB inhibitor beta)
- LMO4 (LIM domain only 4)
- ENPP1 (ectonucleotide pyrophosphatase/phosphodiesterase 1)
- CTNNAL1 (catenin alpha like 1)
- KCND3 (potassium voltage-gated channel subfamily D member 3)
- ENDOU (endonuclease, poly(U) specific)
- TNFAIP8 (TNF alpha induced protein 8)
- IGHA1 (immunoglobulin heavy constant alpha 1)
- ADRA1A (adrenoceptor alpha 1A)
- CPNE3 (copine 3)
- PTN (pleiotrophin)
- CDC14B (cell division cycle 14B)
- PDGFRA (platelet derived growth factor receptor alpha)
- IFT122 (intraflagellar transport 122)
- MYO1F (myosin IF)
- FAM234B (family with sequence similarity 234 member B)
- HSPG2 (heparan sulfate proteoglycan 2)
- BBIP1 (BBSome interacting protein 1)
- PTK2B (protein tyrosine kinase 2 beta)
- L1CAM (L1 cell adhesion molecule)
- IL16 (interleukin 16)
- JAG1 (jagged canonical Notch ligand 1)

Down-regulated or lower (17):
- ADCY2 (adenylate cyclase 2)
- ARHGAP32 (Rho GTPase activating protein 32)
- ARHGAP35 (Rho GTPase activating protein 35)
- ARL4C (ARF like GTPase 4C)
- BBIP1 (BBSome interacting protein 1)
- CASP6 (caspase 6)
- CREBBP (CREB binding lysine acetyltransferase)
- CSH1 (chorionic somatomammotropin hormone 1)
- EGOT (eosinophil granule ontogeny transcript)
- FFAR2 (free fatty acid receptor 2)
- FRZB (frizzled related protein)
- HFE (homeostatic iron regulator)
- ILK (integrin linked kinase)
- PRKAR1B (protein kinase cAMP-dependent type I regulatory subunit beta)
- RHOA (ras homolog family member A)
- SLC25A16 (solute carrier family 25 member 16)
- TFDP1 (transcription factor Dp-1)
